Mefenamic Acid-93 mg/kg in Corn Oil-Rat-Kidney-5d
Rattus norvegicus, Enrichr library DrugMatrix

Set type: genes differentially expressed in rat or human cells and tissues after a compound
Resource: https://ntp.niehs.nih.gov/drugmatrix/

Up-regulated or higher (267):
Aadat, Abcc4, Abtb2, Acly, Acp2, Acsl3, Acta2, Adamts1, Adgre5, Adora3, Agtrap, Akap4, Akr1b15, Akr7a3, Alas2, Alb, Alox15, Ankrd13c, Arf4, Arhgap27, Arid2, Arl2bp, Arl8a, Asb8, Atf3,
Atp2b1, Atp5f1c, Atp5f1d, Atp6v1h, Atrnl1, Avpr2, Baat, Banf1, Bckdk, Bcr, Brd2, Bri3, Bsg, Btg2, C13h1orf115, C20h6orf136, Calml4, Capn15, Cbs, Ccn2, Cdc42, Cebpd, Chst10, Cib1, Cideb,
Cndp1, Copb2, Cope, Cops9, Cotl1, Creg1, Cryab, Ctdsp1, Cxxc5, Cyp1a1, Cyp51, Dapk1, Ddx6, Depp1, Dock8, Dohh, Dpp7, Dusp2, Dusp5, Dusp7, Dyrk2, Egf, Egr1, Enpep, Ephx1,
Espn, Ethe1, F3, Faap24, Fads1, Fam111a, Fam120a, Farsb, Fasn, Fbl, Fibp, Folr1, Fos, Foxm1, Fth1, Furin, Gadd45a, Gask1b, Gatm, Gc, Gem, Ghdc, Glod5, Gnb1, Gpha2,
Gpm6a, Gsta2, Gstm1, Gsta3, Gstp1, Gstt3, Gucy1b2, H1f0, Hand1, Hao2, Hbs1l, Hcfc1r1, Hdac11, Hip1, Hmga2, Hnf1b, Hnrnpu, Hrg, Hrk, Hsd11b2, Idi1, Ifrd1, Igsf11, Il2rb, Immt, Inhbe,
Inpp5b, Jun, Junb, Kank1, Kcna2, Kctd15, Kdelr1, Kiaa1191, Klc1, Lage3, Laptm4b, Larp4b, Lmbrd1, LOC690109, Lrpap1, Map4k3, Marchf6, Mbd3, Mdh2, Me1, Med1, Med23, Mgat1, Mgst1, Micos10,
Mmp2, Mrpl28, Mrpl52, Mrps5, Mrps7, Msmo1, Msrb1, Muc17, Mxd4, Myadm, Myo9a, Ndel1, Ndufb10, Ndufs7, Nlgn2, Nlk, Nptxr, Nrep, Nudt18, Oxa1l, Pabir1, Palm2akap2, Papss1, Pcmtd1, Pecr,
Per1, Perp, Pgap6, Pkd2, Plau, Plec, Plrg1, Pmvk, Pnrc1, Popdc2, Ppp2cb, Ppp4r3a, Prdx1, Proc, Prph, Prpsap2, Prr3, Psat1, Psmd12, Psph, Rab11fip5, Rai14, Rap1gap, Rassf5, Rere,
Rfwd3, RGD1563521, Rin2, Rita1, Rnf10, Rnf5, Rps10, Rrp7a, Rtl8a, S100b, Sars1, Sccpdh, Scn4a, Sdcbp, Sert1, Sik1, Slc17a5, Slc22a12, Slc25a25, Slc25a4, Slc38a3, Slc40a1, Slc4a4, Slc6a8, Slc7a12,
Smad5, Snx3, Sostdc1, Sox18, Sult1c2a, Tacr1, Tagln2, Tardbp, Tcea3, Tfrc, Timm8a1, Tmcc2, Tmed10, Tmed2, Tmem134, Tmem51, Tmem86a, Tnf, Tnfsf12, Tns1, Tob2, Tpcn1, Trappc1, Tsc22d1, Tsc22d4,
Tubb4b, Ube2g2, Ucp1, Ugdh, UGT1A6, Usp2, Vegfa, Vps51, Wbp2, Wdr1, Wdr12, Xylb, Ywhah, Zfp36, Zfp36l1, Zfp36l2

Down-regulated or lower (333):
Acaa1b Acaa2 Acadl Acadm Acads Acadvl Acat1 Acox1 Acp5 Acsl4 Acy1 Adh1c Adtrp Agxt2 Ak3 Alad Aldh3a2 Aldh6a1 Amfr Anp32e Anpep Anxa1 Ap2m1 Apcs Apoo
Arl6ip5 Armc1 Aspa Aspg Asrgl1 Atp1b1 Atp5f1a Atp5mc1 Atp5mc2 Atp5mc3 Atp5pb Atp5po Atp6ap2 Atp6v0e2 Atp6v1a Bckdhb Bkgd Bola1 Btf3 Bzw1 C17h6orf62-ps1 C18h18orf32 C1h11orf58 C1qc Calm2
Canx Cd63 Cdc50a Cdo1 Cela1 Cept1 Ces1c Cggbp1 Chchd3 Chd1l Churc1 Cisd1 Clcn1 Clcnka Clic4 Clpx Cltrn Cmbl Cog3 Col4a1 Comt Cox17 Cox7b Cp Cpt1a
Crat Cryz Csrp1 Cstb Ctsh Ctss Cul3 Cxcl12 Cyb5b Cycs Cyp2e1 Cyp4a8 Cyp4b1 Dab2ip Dcn Decr1 Defb1 Dek Dmac2 Dmgdh Dpp4 Dstn Dus1l Echdc2 Echs1
Eci3 Eef1b2 Eif2s1 Eif2s2 Epcam Eps8 Erlin1 Etnk1 Fahd2a Fbln5 Fbp1 Fh Fhl1 Fkbp5 Fmc1 Fmo3 Ftcd G0s2 G3bp2 G6pc1 Galnt11 Gamt Gclc Gclm Gdi2
Ggh Gpx3 Gramd1b Grpel1 Haao Hacl1 Hadh Hadhb Hdac6 Hexa Hnmt Hnrnpk Hnrnpm Hoga1 Hspa5 Hspa8 Hspb6 Hspe1 Iah1 Igfbp5 Il33 Ing4 Inmt Irak2 Itpa
Ivns1abp Jtb Kgd4 Klf9 Klhl8 Klk1b3 Krt7 Lactb2 Lamp1 Lamp2 Ldha Ldhb LOC103690178 Lrp2 Ltap1 Macrod1 Macroh2a1 Manf Mat2b Mcrip2 Mfn1 Mgat3 Mgp Mpc1 Mpp1
Mrfap1 Mrpl15 Mrpl16 Mrps23 Mrps35 Mtarc2 Mtus1 Nat8f3 Ndfip1 Ndrg1 Ndufa3 Ndufa5 Ndufb7 Ndufb8 Ndufv2 Nfe2l2 Nit2 Nnt Nr1h4 Nudt4 Nudt7 Odc1 Osgin1 Ostf1 P4hb
Pah Pbld1 Pccb Pck1 Pex5 Pfdn5 Pgam1 Pgrmc1 Phb2 Plekhb2 Plpbp Ppfia4 Ppp1cb Ppp1cc Ppp1r1a Ppp1r1b Prodh2 Prpf39 Prr14 Psma2 Psmb3 Psmb7 Psmc1 Psmc2 Psmd2
Psme1 Pts Pttg1ip Puf60 Pxmp4 Pyroxd2 Rab11a Rab17 Rab29 Rabl6 Rack1 Rapgef5 Rarres2 Rbm39 Rbp1 RGD1561181 RGD1564906 Rheb Rhoa Rmi1 Rnaset2 Rnf7 Rpl10 Rpl10a Rpl12
Rpl23 Rpl32 Rpl39 Rpl6 Rps11 Rps15 Rps17 Rps19 Rps20 Rps3a Rps6 Rps8 Rpsa RT1-Da Samm50 Sar1b Sdhb Sdhd Sec22b Selenof Selenop Selenow Sephs2 Serping1 Sertad1
Shb Shisa5 Slc16a1 Slc22a18 Slc22a2 Slc22a5 Slc25a10 Slc3a1 Slc3a2 Slc44a4 Slco1a1 Smagp Snn Sparc Spcs3 Spon1 Spp1 Spp2 Sptbn1 Sub1 Dst Sumo3 Swi5 Sypl1 Tbca
Tceal9 Tcp1 Tff3 Tgoln2 Thnsl2 Tm9sf2 Tmbim6 Tmed7 Tmed9 Tmem150a Tmem167b Tmem178a Tmem256 Tmem50b Tprg1l Tspan3 Tspan8 Tst Txn1 Txndc15 Txnip U2surp-ps1 Ugp2 Urod Use1
Uso1 Vdac2 Vmp1 Vnn1 Vps29 Washc3 Wdfy1 Zfx
